# BRD-K02708799_GSK-1059615_PC3_24_h_0.37_um

Organism: Homo sapiens
Source: Harmonizome dataset LINCS L1000 CMAP Signatures of Differentially Expressed Genes for Small Molecules
Set type: small molecule perturbation
Association: gene-small molecule associations by differential expression of gene following small molecule perturbation
Measurement: gene expression by L1000 assay

Increased expression (220):
TSPAN13, CFD, TFAP2A, BPHL, AQP1, SFRP4, SLC6A14, TPM2, PERP, ESR1, STAB1, CD302, TMEM230, NET1, GSTK1, DCLK1, TXNIP, YPEL5, ITGBL1, ALDH6A1, PPBP, PDK4, VPS13B, KRT19, MARCKS,
PDGFD, TWIST1, IGF1R, DEPP1, TNFRSF21, RNASET2, ALDH1A1, RARRES1, ATP9A, DYNLT3, SGK1, BANK1, DNAJC12, CLDN7, APOL1, PBX1, INHBA, CTDSP2, ITPRID2, ID1, XIST, RAB13, VNN1, COBL, KCNJ2,
LEPROT, SLC35E3, S100P, MME, GABRP, TRIM2, KYNU, SLC5A6, HEY2, HDAC6, LEPR, ICAM1, EAPP, LAMA3, AREG, 1060P11.3, CFI, TRAK1, SHANK2, TCFL5, COLEC12, KCNN4, COL1A1, RNASE4, GPATCH8,
GAS6, NEDD9, PLCB1, MARCHF8, CDH11, TM4SF1, AGR2, KLF9, ROBO1, FXYD3, DACH1, IRS1, PDCD4, GRWD1, TFPI, VWF, ADD3, PAPSS2, MBNL2, PLAT, NEFL, THBS1, UBQLN2, SULT1C2, PCOLCE,
GREM1, KDM5B, PIK3IP1, CPS1, HMGA1, PRSS23, FAXDC2, CPB1, NEAT1, CYP1B1, DUSP6, PTPRK, COL4A5, FLRT2, DMD, DNAJC6, PENK, IVNS1ABP, LY75, ITGAV, PF4, GAA, CCDC92, APOD, BTBD3,
EFNB2, OSR2, DPYD, CEACAM6, TNFSF10, GABARAPL1, ELL2, JAG1, POLD4, MAN2B1, SELENOP, MMP11, TM9SF3, LAMB1, ACTN1, TFF1, OSBPL10, FGF13, RAB31, IGFBP2, FEZ2, IRS2, TNS3, OS9, CSGALNACT1,
ERBB2, DIPK1A, LYN, AHR, MSLN, WNT5A, DSP, MYOF, CST3, CHL1, H1-0, CDK14, PCMTD2, TPP1, ITGB5, MAFF, TGM2, TIMP3, IGFBP7, AKR7A2, RGCC, GRN, A2M, GPRC5B, PDLIM5,
LXN, ID4, PODXL, MT1G, LTF, PLPP3, LDOC1, BHLHE41, F3, TSPAN8, MAOA, KCTD12, TSPAN31, MS4A1, SH3YL1, SERPINI1, HNMT, SULT1A1, SLC2A10, HLA-E, ZFP36L2, TBX3, FABP4, MLPH, P4HTM,
COMP, MAN1C1, WDTC1, SPINK1, DAB2, GALC, ASAP2, C1RL, MANSC1, BMP2, GSN, OLFM4, STOM, ACTG2, MAP7, CD59, CD55, SCD5, TGFBI, CCN2

Decreased expression (146):
CKS2, IL1R2, GPX3, PI3, MMP12, KPNA2, TFRC, DDIT4, RAD23B, BCL11B, H2AX, IFRD2, ST3GAL5, RUBCNL, PAICS, CELF2, NPTX2, GAL, GINS1, PLOD2, FABP5, PPP1R3C, CA12, ALDH3A1, PGAM1,
MMP9, S100A2, BNIP3, KIT, POLR2I, TRIP13, EBP, SFN, CEP43, RAD51C, MLLT11, AK4, RBP1, KIF14, ALDOA, AGT, ENO1, GINS2, COL1A2, ADM, HSPA8, CALML3, CCND2, LMO4, LDHB,
CX3CR1, ATP6V1D, CORO1A, PPIF, PSMG1, CSE1L, IL7R, SPRR1A, CCDC86, CD9, HMOX1, ITM2A, CCR7, HOPX, MAPKAPK3, UPP1, NOL3, CENPU, FGFR3, ANP32E, P4HA1, BATF3, SNRPB, SOBP, DTL,
PTN, TTN, ZNF91, KRT15, HSPA14, EIF5A, HSPB8, SPRR1B, XAF1, GNAS, HMGCS1, CITED2, MYBPC1, SPP1, POLE2, SPRR2B, PLN, MCM4, KRT5, MRPL3, GPI, MALL, ME2, CD320, PGK1,
FAM162A, AP1S2, CD69, CDC42, PMAIP1, RRAGD, PCNA, FEN1, BIN1, CDC6, DDX3Y, AGPAT5, HSPD1, CYCS, HBB, CDC25A, TNNC1, CD24, S100A9, USP13, PROM1, IGFBP5, LRRC15, IL13RA2, TUBB6,
TNFAIP6, DBI, C7, TIMM8B, PFKP, HILPDA, HLA-DQA1, AUTS2, TYMS, KAZN, PLAAT3, MKNK2, S100A7, TUBG1, RPS4Y1, RGS1, CEP15, CXCR4, TTC39A, HSP90AA1, CDC20
